Set: PLA2G2E
Species: Homo sapiens
Database: Harmonizome dataset LINCS L1000 CMAP CRISPR Knockout Consensus Signatures
Description: phospholipase A2 group IIE (NCBI Entrez Gene Database, 30814)
Link: https://ncbi.nlm.nih.gov/gene/30814
Set type: gene perturbation
Association: gene-gene associations by differential expression of gene A following perturbation of gene B
Measurement: gene expression by L1000 assay

Increased expression (250):
ADI1, XIC, GUCY2C, PAPSS2, PLP1, SNAP25, PBX3, PEG3, MEN1, PTPRN2, TUBB2A, EGR3, DDX11, NPIPB3, NEBL, THBS1, GPM6B, CHGB, SLC26A2, PCSK1, PDZRN3, SCGB2A1, TFRC, MEIS1, DNAJC10,
MCL1, INSM1, MARCKS, SEMA3C, TRAF5, WSB1, CEACAM5, CCN2, HNMT, MEG3, COLEC11, BHLHE41, WNT5A, PON2, GJA1, EHF, EIF5A, LGR4, ADAM28, SLC39A8, DIPK1A, CTSC, WLS, PALMD, ZIC1,
ZKSCAN1, EIF5, ZNF589, GNG4, GPR37, ABLIM1, NDP, PALLD, TOX3, MUC16, PMP2, CALML5, PEG10, TPD52, ADD3, CDK5R1, AZIN1, MS4A12, SPON1, CLDN8, DLK1, GUSBP3, FCGBP, TCIM, MUC5B,
LEFTY1, CAST, EIF2S3, DLX2, KCNN4, S100A7, NLGN4X, CLDN10, ANK2, BCAS1, RPL10, SRSF1, SERPINA5, KLHDC8A, CNTN1, PELI1, SNAPC3, PREPL, EMX2, GREB1, SCAMP1, HOXB6, MTUS1, DMD, KLHL27,
KLF6, AGPAT5, AQP8, WT1, OSR2, TIA1, LMAN1, SMC1A, RAB11FIP1, CD58, CEACAM7, COL21A1, FAM3C, PHLDA2, MLPH, DZIP1, MAP7, EXOC5, ADORA2B, COL4A5, OGN, IL20RA, ZNF652, NCALD, ARPP19,
TIMM9, KLK6, PNMA2, TCF21, DRC9, TOX, RAI14, GPR137B, C7, AKAP12, NFATC3, DAPK1, TMEM255A, SLC1A1, SLF2, SERPINB2, TBC1D4, RHOBTB3, SSR3, EDEM3, NBPF10, SELENOP, PSD3, PTGDS, NVL,
HNRNPA3, TBC1D8, LYN, ENC1, DAAM1, GSDMB, TLE4, CELF2, SNAI2, FKBP14, SEL1L3, GATC, NEAT1, FAM107A, PADI2, PIEZO2, DMXL2, ABCA8, CHI3L2, PTPRZ1, EMC2, SH3YL1, SLC5A6, BAALC, SLC23A2,
PDE4B, ROBO1, WASHC4, DST, GTF2H3, METTL8, LGALS13, SYBU, MUC2, S100B, SPATS2L, FOXL2, ACO2, CAPN3, RAB23, ECM2, C14orf132, UBE2E3, ATP8B1, OPHN1, FOXO1, EXPH5, FKBP1B, TLCD3A, XPO7,
CREB3L1, ANKRD10, BNC2, FAR2, MARCHF3, KLF4, ADAMDEC1, OXA1L, COLEC12, POPDC3, HSD11B2, TPM4, PLAT, YWHAQ, STK10, EDNRA, GNA13, MS4A1, LGR5, COG5, SLC4A4, RTCA, ARHGAP32, AQP4, MBOAT2,
TMEM168, RUBCNL, CMAHP, TAGLN2, RBM26, DHDDS, PRKCA, NFASC, MICAL3, TUBB3, ENDOD1, TUG1, RARRES1, SRPK2, UGT2B17, AHCYL2, RNF19A, SWAP70, GPM6A, RIMBP2, SPINK5, CD59, CLCA4, TSPAN8, TCTA

Decreased expression (249):
NFKBIE, GPX3, G0S2, STC2, AKR1C3, PTP4A3, AKR1C1, LSM5, NIBAN1, PLVAP, PPP1R1A, TPSAB1, GNAS, NELL2, MMP7, FABP4, MET, CXCL10, ELN, ADGRF5, AKR1C2, ARMCX6, JUP, KRT18, CHMP4A,
PLIN1, RPS4Y1, G6PD, TNS1, NKX3-1, KDM5D, EIF1AY, CFB, CASP10, NMU, E2F2, ELK3, PLK2, CPE, CD320, IGFBP6, CTSZ, POLR2D, HBB, CDCA4, KRT15, KRT19, CXCL9, ACKR1, IL7R,
HSPB8, PFDN4, TIMP3, BCAT2, PLIN2, NIT2, ID1, REG1A, GABRE, GAL, CES1, IFITM1, FHL1, SPINT2, SLC6A8, ABCB6, RPA3, NPY1R, HEBP2, ASPN, HACD1, ADIRF, PTGS2, SMAD7, ABAT,
MECOM, TTR, TACSTD2, ADGRL4, CEBPA, EFNA1, PLCB1, MTARC1, HGF, HTATIP2, UQCRQ, ANGPTL2, TPD52L1, KCNJ16, FLT1, CDC42, GSTM3, SYNM, P4HTM, EPS8, FST, CHAC1, KIF20A, MSRB1, BEX3,
PAK1, PJA1, MXRA8, XCL1, HLA-C, AHDC1, GALNT14, SLCO4A1, TGFB1, ADIPOQ, TGM2, APOB, CRYAB, DIAPH1, PKM, HLA-B, ELOB, SLC37A4, TPD52L2, FGG, PLAAT3, KEAP1, STAB1, VEGFC, GYG1,
BAG3, PDZK1IP1, PCDH17, RPS27L, TMEM204, ECI1, A2M, COX17, RAD23B, RBPMS, LMO2, SLC7A8, LBH, SMAD3, TNFAIP8, HHEX, CCL4, MGRN1, LPAR6, HSPB7, RIT1, KRT17, GSTA1, GMFG, KLRB1,
SERPINF1, COXFA4, MAPK13, CITED1, PPL, RGS5, S100A8, CA12, THBS4, FGB, ECHDC3, WWC3, TAP1, CDCP1, CIDEC, SORBS3, CCDC92, SPRY1, COX7A1, ENTPD1, AHSG, SULF1, ABHD4, RTN2, PDGFC,
TM4SF1, GNG10, IFIT5, SERPING1, TMSB15A, GZMK, PXDC1, PLA1A, C1orf54, DIO1, COMP, PGD, DUSP3, ZDHHC4, PELO, CPVL, ACAN, CARHSP1, ASGR2, S100A4, CHRDL1, SCAND1, DHX29, DERA, THBD,
PSTPIP2, CLEC3B, FGFR3, TIMM8B, ACD, ALDH3A1, MEA1, CD2, SLC29A1, SORBS1, CPA3, NUDT1, AREG, BHMT2, LY6E, NUCB1, TACC3, CLEC2B, VWF, MXRA5, RASIP1, ARG2, CASP4, NSD2, OLFM1,
CPB1, NINJ1, LRP5, PGF, LTF, GTF3A, CD34, SLC25A14, SERPINE2, WFDC2, CST3, FGA, SMYD2, APOC3, PSMB3, DUOX2, CCND2, CCNF, SNX10, MGMT, BTF3P11, ZNF329, FCGRT, PDLIM4
